Gene list: Salicylic acid_A549
Species: Homo sapiens
Database: Harmonizome dataset Tahoe Therapeutics Tahoe 100M Perturbation Atlas
Description: Salicylic acid perturbation in A549 cell line (Tahoe Therapeutics)
Set type: drug perturbation
Association: gene-drug perturbation associations by differential expression of gene following drug perturbation
Measurement: gene expression by RNA-seq

Increased expression (100):
- CRIM1 (cysteine rich transmembrane BMP regulator 1)
- MCL1 (MCL1 apoptosis regulator, BCL2 family member)
- SMAD3 (SMAD family member 3)
- PLOD2 (procollagen-lysine,2-oxoglutarate 5-dioxygenase 2)
- SERPINE1 (serpin family E member 1)
- HIVEP2 (HIVEP zinc finger 2)
- SPTBN1 (spectrin beta, non-erythrocytic 1)
- SPAG9 (sperm associated antigen 9)
- FNDC3B (fibronectin type III domain containing 3B)
- MSN (moesin)
- USP3 (ubiquitin specific peptidase 3)
- HNRNPA2B1 (heterogeneous nuclear ribonucleoprotein A2/B1)
- EPAS1 (endothelial PAS domain protein 1)
- TBC1D8 (TBC1 domain family member 8)
- FMNL2 (formin like 2)
- HNRNPA1 (heterogeneous nuclear ribonucleoprotein A1)
- GRB10 (growth factor receptor bound protein 10)
- UBR5 (ubiquitin protein ligase E3 component n-recognin 5)
- MYH9 (myosin heavy chain 9)
- SHB (SH2 domain containing adaptor protein B)
- ABTB2 (ankyrin repeat and BTB domain containing 2)
- CCNL1 (cyclin L1)
- TNS1 (tensin 1)
- ASPH (aspartate beta-hydroxylase)
- ARHGAP26 (Rho GTPase activating protein 26)
- PDLIM5 (PDZ and LIM domain 5)
- GBE1 (1,4-alpha-glucan branching enzyme 1)
- CEMIP (cell migration inducing hyaluronidase 1)
- PTPRJ (protein tyrosine phosphatase receptor type J)
- GLS2 (glutaminase 2)
- APLP2 (amyloid beta precursor like protein 2)
- HELZ (helicase with zinc finger)
- PPP1R15A (protein phosphatase 1 regulatory subunit 15A)
- PCBP2 (poly(rC) binding protein 2)
- EEF2 (eukaryotic translation elongation factor 2)
- ERO1A (endoplasmic reticulum oxidoreductase 1 alpha)
- EIF4G2 (eukaryotic translation initiation factor 4 gamma 2)
- POTEF (POTE ankyrin domain family member F)
- ECT2 (epithelial cell transforming 2)
- ANKRD11 (ankyrin repeat domain 11)
- HSP90AB1 (heat shock protein 90 alpha family class B member 1)
- GPRC5A (G protein-coupled receptor class C group 5 member A)
- PITPNC1 (phosphatidylinositol transfer protein cytoplasmic 1)
- LUC7L3 (LUC7 like 3 pre-mRNA splicing factor)
- NUP58 (nucleoporin 58)
- LMO7 (LIM domain 7)
- TNIP1 (TNFAIP3 interacting protein 1)
- SLC2A3 (solute carrier family 2 member 3)
- FTL (ferritin light chain)
- ITGB1 (integrin subunit beta 1)
- VCL (vinculin)
- AKAP13 (A-kinase anchoring protein 13)
- LDHA (lactate dehydrogenase A)
- MCTP1 (multiple C2 and transmembrane domain containing 1)
- HNRNPH1 (heterogeneous nuclear ribonucleoprotein H1)
- KMT2E (lysine methyltransferase 2E (inactive))
- VMP1 (vacuole membrane protein 1)
- ELL2 (elongation factor for RNA polymerase II 2)
- WAC (WW domain containing adaptor with coiled-coil)
- BMP6 (bone morphogenetic protein 6)
- RBPJ (recombination signal binding protein for immunoglobulin kappa J region)
- INTS6 (integrator complex subunit 6)
- NHS (NHS actin remodeling regulator)
- MAFK (MAF bZIP transcription factor K)
- UACA (uveal autoantigen with coiled-coil domains and ankyrin repeats)
- CAPRIN2 (caprin family member 2)
- ZSWIM6 (zinc finger SWIM-type containing 6)
- RFFL (ring finger and FYVE like domain containing E3 ubiquitin protein ligase)
- KTN1 (kinectin 1)
- CTBP2 (C-terminal binding protein 2)
- DYNC1H1 (dynein cytoplasmic 1 heavy chain 1)
- AUTS2 (activator of transcription and developmental regulator AUTS2)
- ARIH1 (ariadne RBR E3 ubiquitin protein ligase 1)
- PICALM (phosphatidylinositol binding clathrin assembly protein)
- RNF145 (ring finger protein 145)
- DSPP (dentin sialophosphoprotein)
- OGA (O-GlcNAcase)
- PPP6R3 (protein phosphatase 6 regulatory subunit 3)
- NRIP1 (nuclear receptor interacting protein 1)
- KANK1 (KN motif and ankyrin repeat domains 1)
- MAP4K4 (mitogen-activated protein kinase kinase kinase kinase 4)
- FAT1 (FAT atypical cadherin 1)
- AXL (AXL receptor tyrosine kinase)
- FOSB (FosB proto-oncogene, AP-1 transcription factor subunit)
- ITPRID2 (ITPR interacting domain containing 2)
- FLNB (filamin B)
- RICTOR (RPTOR independent companion of MTOR complex 2)
- BNIP3L (BCL2 interacting protein 3 like)
- SFPQ (splicing factor proline and glutamine rich)
- HNRNPC (heterogeneous nuclear ribonucleoprotein C)
- HSP90B1 (heat shock protein 90 beta family member 1)
- CORO1C (coronin 1C)
- ATXN1 (ataxin 1)
- HNRNPA3 (heterogeneous nuclear ribonucleoprotein A3)
- VEGFA (vascular endothelial growth factor A)
- DHX15 (DEAH-box helicase 15)
- ATP2B1 (ATPase plasma membrane Ca2+ transporting 1)
- UBA6 (ubiquitin like modifier activating enzyme 6)
- HSPA8 (heat shock protein family A (Hsp70) member 8)
- PLEC (plectin)

Decreased expression (100):
- PAPPA (pappalysin 1)
- IGFBP4 (insulin like growth factor binding protein 4)
- OSMR (oncostatin M receptor)
- CYP24A1 (cytochrome P450 family 24 subfamily A member 1)
- ACTG1 (actin gamma 1)
- VIM (vimentin)
- IGFBP3 (insulin like growth factor binding protein 3)
- TMSB10 (thymosin beta 10)
- ZBTB20 (zinc finger and BTB domain containing 20)
- EIF1 (eukaryotic translation initiation factor 1)
- AKR1C2 (aldo-keto reductase family 1 member C2)
- GAPDH (glyceraldehyde-3-phosphate dehydrogenase)
- NCOA7 (nuclear receptor coactivator 7)
- PDE4D (phosphodiesterase 4D)
- KRT81 (keratin 81)
- CA12 (carbonic anhydrase 12)
- HSPA5 (heat shock protein family A (Hsp70) member 5)
- EHBP1 (EH domain binding protein 1)
- RAI14 (retinoic acid induced 14)
- RPS16 (ribosomal protein S16)
- TPT1 (tumor protein, translationally-controlled 1)
- TFPI (tissue factor pathway inhibitor)
- RRBP1 (ribosome binding protein 1)
- S100A6 (S100 calcium binding protein A6)
- CD55 (CD55 molecule (Cromer blood group))
- TXNRD1 (thioredoxin reductase 1)
- STAT1 (signal transducer and activator of transcription 1)
- RIN2 (Ras and Rab interactor 2)
- PARP14 (poly(ADP-ribose) polymerase family member 14)
- TM4SF1 (transmembrane 4 L six family member 1)
- RPS24 (ribosomal protein S24)
- AHNAK2 (AHNAK nucleoprotein 2)
- ATP1B1 (ATPase Na+/K+ transporting subunit beta 1)
- SBF2 (SET binding factor 2)
- BTG1 (BTG anti-proliferation factor 1)
- HIF1A (hypoxia inducible factor 1 subunit alpha)
- CSGALNACT1 (chondroitin sulfate N-acetylgalactosaminyltransferase 1)
- ATG7 (autophagy related 7)
- ANXA4 (annexin A4)
- ABCC3 (ATP binding cassette subfamily C member 3)
- PTGS2 (prostaglandin-endoperoxide synthase 2)
- GCC2 (GRIP and coiled-coil domain containing 2)
- BMAL2 (basic helix-loop-helix ARNT like 2)
- ZMYND8 (zinc finger MYND-type containing 8)
- NF1 (neurofibromin 1)
- RPLP1 (ribosomal protein lateral stalk subunit P1)
- SLC35F3 (solute carrier family 35 member F3)
- SLC38A1 (solute carrier family 38 member 1)
- BMERB1 (bMERB domain containing 1)
- NRP1 (neuropilin 1)
- GPRIN3 (GPRIN family member 3)
- TNS3 (tensin 3)
- ZFP36L1 (ZFP36 like 1 zinc finger CCCH-type)
- ARL6IP1 (ARL6 interacting reticulophagy regulator 1)
- SIPA1L3 (signal induced proliferation associated 1 like 3)
- TCF12 (transcription factor 12)
- GOLGB1 (golgin B1)
- RIGI (RNA sensor RIG-I)
- COXFA4L3 (cytochrome c oxidase associated subunit FA4L3)
- IFI6 (interferon alpha inducible protein 6)
- CUX1 (cut like homeobox 1)
- RPL26 (ribosomal protein L26)
- FBXL2 (F-box and leucine rich repeat protein 2)
- GLIS3 (GLIS family zinc finger 3)
- PCED1B (PC-esterase domain containing 1B)
- FTH1 (ferritin heavy chain 1)
- KIAA1217 (KIAA1217)
- GPATCH8 (G-patch domain containing 8)
- RPL12 (ribosomal protein L12)
- AKAP12 (A-kinase anchoring protein 12)
- DDX60L (DExD/H-box 60 like)
- SERPINB9 (serpin family B member 9)
- ALDH1A1 (aldehyde dehydrogenase 1 family member A1)
- MYO9A (myosin IXA)
- IGF1R (insulin like growth factor 1 receptor)
- PHLDB2 (pleckstrin homology like domain family B member 2)
- HLA-B (major histocompatibility complex, class I, B)
- ANKIB1 (ankyrin repeat and IBR domain containing 1)
- CP (ceruloplasmin)
- RNF213 (ring finger protein 213)
- KIFC3 (kinesin family member C3)
- IFIT3 (interferon induced protein with tetratricopeptide repeats 3)
- AOPEP (aminopeptidase O (putative))
- ITGA2 (integrin subunit alpha 2)
- S100A10 (S100 calcium binding protein A10)
- NPC1 (NPC intracellular cholesterol transporter 1)
- ABCA1 (ATP binding cassette subfamily A member 1)
- AP3B1 (adaptor related protein complex 3 subunit beta 1)
- CHD9 (chromodomain helicase DNA binding protein 9)
- BMPR2 (bone morphogenetic protein receptor type 2)
- MAP1B (microtubule associated protein 1B)
- SP100 (SP100 nuclear body protein)
- PDE10A (phosphodiesterase 10A)
- TAS2R14 (taste 2 receptor member 14)
- MTHFD1L (methylenetetrahydrofolate dehydrogenase (NADP+ dependent) 1 like)
- GNAQ (G protein subunit alpha q)
- ZNF609 (zinc finger protein 609)
- AMIGO2 (adhesion molecule with Ig like domain 2)
- HM13 (histocompatibility minor 13)
- PTPRF (protein tyrosine phosphatase receptor type F)
